MGS312 C2c12 myoblast exogenous msx1 v control GSE27089
Homo sapiens, Enrichr library SysMyo Muscle Gene Sets

Study: GSE27089
Set type: genes differentially expressed in disease samples or models against controls
Resource: http://sys-myo.rhcloud.com/

Down-regulated or lower (152):
CD200, IGFBP2, NR6A1, RAB25, AI464131, CYP11A1, WDR55, AKR1B8, SLC12A7, TXK, NR1I4, VMP1, HTATIP2, EHF, ACTN3, SMARCAD1, AKAP12, DIPK1B, IRS1, SGK1, S100A9, NME6, IRS3, SLC22A23, CYP1B1,
SH2B1, TST, IFT25, B4GALNT2, AREG, RTN2, OLFR29-PS1, PTGER4, GABARAPL1, TRIO, ENPP1, BMP5, CD44, MCPT8, SH3D19, CCL6, SYT5, ZFP239, RHD, ACVR2B, CLCN3, MAT2A, UFM1, RASGRF2, HLX,
SLC37A4, GSTA4, TNP1, STC2, DUSP2, NKX2-3, GPR33, LCOR, DPYSL2, CHRND, SEC14L2, KCNS2, STMN2, NT5DC3, GAS2, UPK3B, TNFAIP3, MYL4, ARL4C, JOSD2, TRH, NAT8, HES6, COPS7B, NBEAL2,
NDRG4, TMEFF2, LRRC57, PFKFB3, PPIF, NXN, CPN1, TMED4, IL12RB2, CAVIN2, ITGA7, NPR3, IFNAR1, NIN, USP17LA, MLX, DNAJC11, STK3, IRF8, BACH1, MYH6, OGN, UTS2R, C1QTNF3, ACTC1,
LTB, LYPLA2, FBP1, MYF5, DDX10, SPP1, TRBV12-1, CRHR1, IMP4, UQCC1, SEMA6A, H2-T24, MUSK, RIN2, SEMA4B, ESRRA, PBX3, DDX19B, ACKR5, FASLG, GREM1, F3, USP12, PDCD1, KRT31,
NDUFB7, DNAJC21, SIAH2, HDAC6, SOX11, PACS1, CDK5R2, DAPK2, CMTM3, PDLIM3, HES5, IL4R, WAS, FHL1, RORC, C030006K11RIK, DDHD1, CKB, MLYCD, PROP1, BC023829, CDON, COLQ, CTC1, SLC25A44,
PRL, CELA2A
